# Rutin (trihydrate)_LOX-IMVI

Organism: Homo sapiens
Source: Harmonizome dataset Tahoe Therapeutics Tahoe 100M Perturbation Atlas
Set type: drug perturbation
Association: gene-drug perturbation associations by differential expression of gene following drug perturbation
Measurement: gene expression by RNA-seq

Rutin (trihydrate) perturbation in LOX-IMVI cell line (Tahoe Therapeutics)

Increased expression (100):
PPP1R15A, EPB41L2, MYH9, CD109, HNRNPA1, LSAMP, MCL1, FLNA, ERO1A, CORO1C, FN1, NUP58, UBA6, ELL2, CXCL8, VEZT, UBR5, AKAP12, SPAG9, MSN, ADAM9, HSPA8, KLF7, RNF145, OGA,
DDIT4, P4HA1, ARRDC3, SLC2A3, EEF2, MALT1, CASC3, ARGLU1, EIF4B, ANXA2, GNPDA1, TAC4, CCNL1, HOOK2, HILPDA, FGFR1, EGLN1, KLF6, PLEC, RASSF8, PABPC1, ADM, MMP12, FGD6, ABI1,
HELZ, RTTN, DST, RIMKLB, MAP2K1, YTHDC1, TPM3, GPCPD1, SETD5, KDM3A, COLEC11, MIDEAS, PFKP, APLP2, SLC2A1, RAB8B, RPL19, UGCG, ENO2, WDR45B, NFATC2, SIPA1L3, ZMYM2, MYO10, ITGB1,
PCBP2, MYO1B, RARB, CHD1L, ACTN4, ESYT2, PTPRJ, SPAG5, ANXA1, CTNND1, RAD23B, ACVR1, MB21D2, ADAMTS1, OGT, ARHGAP21, DHX15, MYC, MYL6, PPP1R18, EEF1G, RPL3, ARID1A, SECISBP2L, RAB6A

Decreased expression (100):
- GAPDH (glyceraldehyde-3-phosphate dehydrogenase)
- ACTG1 (actin gamma 1)
- RPS6 (ribosomal protein S6)
- EFNA5 (ephrin A5)
- HSP90AA1 (heat shock protein 90 alpha family class A member 1)
- PRKG1 (protein kinase cGMP-dependent 1)
- TPT1 (tumor protein, translationally-controlled 1)
- SAMD3 (sterile alpha motif domain containing 3)
- FTL (ferritin light chain)
- AHNAK (AHNAK nucleoprotein)
- ALCAM (activated leukocyte cell adhesion molecule)
- ASPH (aspartate beta-hydroxylase)
- ABL2 (ABL proto-oncogene 2, non-receptor tyrosine kinase)
- CALD1 (caldesmon 1)
- RPL23 (ribosomal protein L23)
- RPS8 (ribosomal protein S8)
- DPYD (dihydropyrimidine dehydrogenase)
- RPLP1 (ribosomal protein lateral stalk subunit P1)
- SMURF2 (SMAD specific E3 ubiquitin protein ligase 2)
- IMMP2L (inner mitochondrial membrane peptidase subunit 2)
- HSP90B1 (heat shock protein 90 beta family member 1)
- PLEKHA5 (pleckstrin homology domain containing A5)
- NAP1L1 (nucleosome assembly protein 1 like 1)
- EIF4G3 (eukaryotic translation initiation factor 4 gamma 3)
- ADAMTS6 (ADAM metallopeptidase with thrombospondin type 1 motif 6)
- SDCCAG8 (SHH signaling and ciliogenesis regulator SDCCAG8)
- BPTF (bromodomain PHD finger transcription factor)
- SIPA1L1 (signal induced proliferation associated 1 like 1)
- PTPRG (protein tyrosine phosphatase receptor type G)
- GPHN (gephyrin)
- NF1 (neurofibromin 1)
- SAMD4A (sterile alpha motif domain containing 4A)
- RPL35A (ribosomal protein L35a)
- INTS6 (integrator complex subunit 6)
- FOXP1 (forkhead box P1)
- RPS13 (ribosomal protein S13)
- MBD5 (methyl-CpG binding domain protein 5)
- MCTP1 (multiple C2 and transmembrane domain containing 1)
- LDHA (lactate dehydrogenase A)
- BRIP1 (BRCA1 interacting DNA helicase 1)
- PTCHD4 (patched domain containing 4)
- RPL12 (ribosomal protein L12)
- SLC8A1 (solute carrier family 8 member A1)
- RPS3 (ribosomal protein S3)
- USP34 (ubiquitin specific peptidase 34)
- RPS24 (ribosomal protein S24)
- RUNX1 (RUNX family transcription factor 1)
- RPL8 (ribosomal protein L8)
- VPS13B (vacuolar protein sorting 13 homolog B)
- MT2A (metallothionein 2A)
- TXNRD1 (thioredoxin reductase 1)
- ZSWIM6 (zinc finger SWIM-type containing 6)
- RPLP2 (ribosomal protein lateral stalk subunit P2)
- PTPRD (protein tyrosine phosphatase receptor type D)
- TMPRSS15 (transmembrane serine protease 15)
- LIMS1 (LIM zinc finger domain containing 1)
- RPS21 (ribosomal protein S21)
- RTN4 (reticulon 4)
- KTN1 (kinectin 1)
- KYNU (kynureninase)
- HMGA2 (high mobility group AT-hook 2)
- KIAA1217 (KIAA1217)
- MYO9A (myosin IXA)
- TMSB10 (thymosin beta 10)
- RPL32 (ribosomal protein L32)
- CDH13 (cadherin 13)
- KCNQ5 (potassium voltage-gated channel subfamily Q member 5)
- TEAD1 (TEA domain transcription factor 1)
- RPS27A (ribosomal protein S27a)
- DOCK4 (dedicator of cytokinesis 4)
- ASCC3 (activating signal cointegrator 1 complex subunit 3)
- NEDD4L (NEDD4 like E3 ubiquitin protein ligase)
- PTMA (prothymosin alpha)
- RPLP0 (ribosomal protein lateral stalk subunit P0)
- RPL11 (ribosomal protein L11)
- RPL26 (ribosomal protein L26)
- ACTR2 (actin related protein 2)
- PARD3 (par-3 family cell polarity regulator)
- NALF1 (NALCN channel auxiliary factor 1)
- RPL34 (ribosomal protein L34)
- SP100 (SP100 nuclear body protein)
- ZBTB20 (zinc finger and BTB domain containing 20)
- RPS2 (ribosomal protein S2)
- RPL31 (ribosomal protein L31)
- RPL38 (ribosomal protein L38)
- TAS2R14 (taste 2 receptor member 14)
- RPS19 (ribosomal protein S19)
- EGR1 (early growth response 1)
- ERBIN (erbb2 interacting protein)
- CD44 (CD44 molecule (IN blood group))
- PLCB1 (phospholipase C beta 1)
- ANKRD28 (ankyrin repeat domain 28)
- EIF4G2 (eukaryotic translation initiation factor 4 gamma 2)
- OSBPL8 (oxysterol binding protein like 8)
- ZFAND3 (zinc finger AN1-type containing 3)
- ROCK2 (Rho associated coiled-coil containing protein kinase 2)
- PDE4D (phosphodiesterase 4D)
- RPL28 (ribosomal protein L28)
- SON (SON DNA and RNA binding protein)
- EIF1 (eukaryotic translation initiation factor 1)
